valproic acid-1647
Homo sapiens, Harmonizome dataset CMAP Signatures of Differentially Expressed Genes for Small Molecules

Set type: small molecule perturbation
Association: gene-small molecule associations by differential expression of gene following small molecule perturbation
Measurement: gene expression by microarray

Increased expression (100):
MED25, NBL1, LAMP1, PRDX2, CROCC, TCF3, BLTP2, TRPV1, FSCN1, WNK1, SMARCC1, OSBPL3, NFKBIB, EHD2, TNRC6B, PRR14L, CDK16, SLC4A7, B4GALT5, KLHL25, VWA5A, MRPS12, ONECUT2, HSF1, IGFALS,
SOX4, NAB1, SYMPK, GRK5, ARID3B, FBXW12, AMH, PIGQ, PML, RNF2, GTPBP8, SUGP1, BRD4, SLC8B1, MRPL52, HAMP, CXCR2, ST3GAL2, PEX26, RBM10, KIAA0319L, EGFL7, RETREG1, PKD1, RANGAP1,
CD79B, ZSCAN12, STAG3L1, PICK1, WDR46, HOMER3, USP12, ZCCHC24, MLLT10, SMG7, IQSEC2, SF3A2, CLCA1, PTCH1, VPS9D1, SH3BP2, RPL13P5, SYT17, MZT2B, STX1A, HDLBP, ZNF419, ZNF444, ITPK1, ZNF721,
ZFTRAF1, LHX2, TASL, TRIM2, LLPH, CDC42BPA, PDCD6, TMEM53, WSCD1, CASKIN2, CST4, CSNK1E, KCNS1, AKAP13, KCTD7, ZER1, ACADS, FUT4, ZC3H7B, SASH1, POU2F2, ZNF580, RSU1, POMT2, RNF208

Decreased expression (98):
COMMD10, HLA-DRB1, SCML2, CWF19L1, CTSK, TUBA3D, METTL8, YIPF5, PSENEN, GABPA, BCL2L2, FZD6, DCLRE1A, ARHGEF16, SH2B3, B3GNT2, NNT, ARRB2, IKZF5, TNFRSF12A, CEPT1, USP21, LOC730101, GDE1, ZFYVE21,
SLC2A10, CRIP2, DDA1, PLPP2, EXOC5, CPTP, PGD, TMEM106B, PRPF39, PTER, DBNDD1, SNORA21, POGK, GPHN, GTF3C3, P2RX4, TM7SF2, KIFAP3, SYTL2, BAGE, EDEM1, SH3BGRL3, MPDU1, LMNB1, NEIL3,
NHEJ1, PSMC3, TBL1XR1, BCAS4, SH3GLB2, EIF2S3, AIDA, METTL2B, ALDH18A1, SDAD1, SGPP1, TPRA1, BTBD2, TMEM230, GNA13, H2BC12L, SCYL2, HIRA, PLP2, BRIP1, MLF2, MAGEF1, SCAMP2, ZNF586, KDELR1,
CILK1, FNDC3B, GTF2I, TRMU, TMEM260, ADORA2B, C5, CYP20A1, C1orf56, ERF, OR7E47P, RWDD2A, PHACTR4, SELENOT, SLC25A28, GPATCH2, SNIP1, TCTN1, PIK3CA, SSR3, KIF23, NPL, CRADD
